Organism: Homo sapiens
Source: CM4AI KOLF21J CRISPRi Gene Perturbation Atlas, Harmonizome

Up-regulated genes (206):
PCDHGB3, SLC38A8, RRH, GARIN3, NOP53, CST4, SPINK13, MRPL36, HK3, MLKL, ASB11, GJD2, CLEC1A, ICAM2, CST9, PNMA6F, ESYT1, CIMIP4, MYO1G, SLC35D4, STC2, LHX5, KYNU, MMP13, ECM1,
BHLHE40, SLC7A11, FILIP1L, ZC3H12D, HS3ST6, ADAMTS1, FGF16, DAPP1, WNT9B, ATF5, ADGRE3, SKOR1, GARIN6, TULP4, BRDT, TNFRSF6B, CREB3L3, ZNF730, RUFY1, AHSG, ASAH2, LRRIQ4, SOWAHB, EIF2S3B, MAGEH1,
CPB1, DAND5, DMTN, ANKMY2, MYH13, ZZZ3, TLL2, PSD2, PCDHGB2, YTHDF3, CHRDL2, ZC4H2, FAM81B, FGR, TLR1, ZNF582, SAA1, CNGB1, CRBN, SYCP2, FAM187B, LRRC73, CA9, ABCC3, GLMN,
TSSK4, RANGAP1, PNMA5, ERAS, ZNF136, CCR8, PLAAT2, LOC102724877, PRR18, FNDC7, RGS13, COL17A1, HUS1B, ECM2, SIGLEC11, OR6B1, TUBB1, SERTM2, EXOC3L4, TGM3, ZNF575, ALDH3A1, MMP2, H2BK1, RHAG,
ASPHD1, PMP2, ADAMTSL5, TEKTL1, TG, AGR3, CSAG3, SDSL, VWA3A, IQGAP3, NPAP1, IL19, ARSI, TEX12, CSNK2A2, LRRC38, NARS2, DEFB134, RDH5, CNTNAP2, LPA, MEIKIN, FCER2, PLN, SLC6A4,
CALHM1, PIWIL3, ZNF831, BPIFC, PRB4, SDE2, TBC1D10C, CTRB1, MMUT, CCNB3, FPR3, SMIM43, PPDPFL, SEMA3C, GARIN1A, INHBC, SVEP1, FRG2C, SLC22A25, ACOT12, H2AC1, CCER2, CATSPER1, STRC, CYP2A7,
BMX, TIMM23, ARID3C, ADGRG1, BTG4, VAC14, TGDS, PCP2, SAG, LOC124903233, GLYAT, P2RY6, COL8A2, PRR22, EMP1, PROK1, TMPRSS4, RAI2, TMEM86B, DSG1, MRPL24, DRC5, BICC1, CREBBP, E2F1,
SPAG8, MARCKS, PIWIL1, IRGM, AVP, SH2D7, CLDN2, ASIC4, ERVW-1, GSTM4, CHRFAM7A, GABRR3, P2RX6, GML, GPR75, ENTPD3, PPP2CB, TMEM275, SLC25A34, APP, ITGBL1, CARD16, DNAI7, CDH22, PIDD1,
POPDC2, ITGAD, FLRT3, HNF4A, CD28, GADL1

Silenced gene: CCDC51
